Set: LJP006 HS578T 24H-XMD-1150-0.37
Species: Homo sapiens
Database: Enrichr library LINCS L1000 Chem Pert
Set type: genes differentially expressed after treatment with a drug or compound
Resource: https://clue.io/

Up-regulated or higher (37):
- ALCAM (activated leukocyte cell adhesion molecule)
- MYO6 (myosin VI)
- CHN1 (chimerin 1)
- AKR1C2 (aldo-keto reductase family 1 member C2)
- H2AC6 (H2A clustered histone 6)
- TRAPPC4 (trafficking protein particle complex subunit 4)
- CAV2 (caveolin 2)
- CCND1 (cyclin D1)
- USP6NL (USP6 N-terminal like)
- TPD52L1 (TPD52 like 1)
- H2BC12 (H2B clustered histone 12)
- IFIT1 (interferon induced protein with tetratricopeptide repeats 1)
- SEMA3C (semaphorin 3C)
- LGALS3 (galectin 3)
- FZD6 (frizzled class receptor 6)
- FHOD3 (formin homology 2 domain containing 3)
- TGFBR2 (transforming growth factor beta receptor 2)
- MATN2 (matrilin 2)
- SCD (stearoyl-CoA desaturase)
- PDP1 (pyruvate dehydrogenase phosphatase catalytic subunit 1)
- AKR1C1 (aldo-keto reductase family 1 member C1)
- CAV1 (caveolin 1)
- CCDC85B (coiled-coil domain containing 85B)
- VTCN1 (V-set domain containing T cell activation inhibitor 1)
- SPTBN1 (spectrin beta, non-erythrocytic 1)
- LAMP3 (lysosome associated membrane protein 3)
- ITPRID2 (ITPR interacting domain containing 2)
- IFI6 (interferon alpha inducible protein 6)
- GMPR (guanosine monophosphate reductase)
- FZD7 (frizzled class receptor 7)
- DST (dystonin)
- TFRC (transferrin receptor)
- ATP6V1A (ATPase H+ transporting V1 subunit A)
- ITGA6 (integrin subunit alpha 6)
- ISG15 (ISG15 ubiquitin like modifier)
- CYP1B1 (cytochrome P450 family 1 subfamily B member 1)
- LAMP2 (lysosome associated membrane protein 2)

Down-regulated or lower (56):
- ABL1 (ABL proto-oncogene 1, non-receptor tyrosine kinase)
- AZGP1 (alpha-2-glycoprotein 1, zinc-binding)
- C3 (complement C3)
- CA12 (carbonic anhydrase 12)
- CCN1 (cellular communication network factor 1)
- CDC25A (cell division cycle 25A)
- CHST2 (carbohydrate sulfotransferase 2)
- CNN1 (calponin 1)
- CST3 (cystatin C)
- CXCL1 (C-X-C motif chemokine ligand 1)
- CXCL3 (C-X-C motif chemokine ligand 3)
- CXCL5 (C-X-C motif chemokine ligand 5)
- CXCL8 (C-X-C motif chemokine ligand 8)
- DCK (deoxycytidine kinase)
- EDN1 (endothelin 1)
- FKBP11 (FKBP prolyl isomerase 11)
- FOXG1 (forkhead box G1)
- GFPT2 (glutamine--fructose-6-phosphate transaminase 2)
- IFRD2 (interferon related developmental regulator 2)
- IGF1R (insulin like growth factor 1 receptor)
- IGFBP3 (insulin like growth factor binding protein 3)
- IL6 (interleukin 6)
- IMPA2 (inositol monophosphatase 2)
- INHBA (inhibin subunit beta A)
- IRS2 (insulin receptor substrate 2)
- KCNE4 (potassium voltage-gated channel subfamily E regulatory subunit 4)
- KCNJ15 (potassium inwardly rectifying channel subfamily J member 15)
- KRT18 (keratin 18)
- KRT19 (keratin 19)
- KRT7 (keratin 7)
- MLPH (melanophilin)
- MSLN (mesothelin)
- MUC16 (mucin 16, cell surface associated)
- MUC2 (mucin 2, oligomeric mucus/gel-forming)
- MUC5AC (mucin 5AC, oligomeric mucus/gel-forming)
- NNMT (nicotinamide N-methyltransferase)
- NR2F6 (nuclear receptor subfamily 2 group F member 6)
- PDE10A (phosphodiesterase 10A)
- PDE4D (phosphodiesterase 4D)
- PI3 (peptidase inhibitor 3)
- PLBD1 (phospholipase B domain containing 1)
- PLK2 (polo like kinase 2)
- PRKCH (protein kinase C eta)
- PTGS2 (prostaglandin-endoperoxide synthase 2)
- S100P (S100 calcium binding protein P)
- SERPINB4 (serpin family B member 4)
- SLC6A14 (solute carrier family 6 member 14)
- SOD2 (superoxide dismutase 2)
- SORD (sorbitol dehydrogenase)
- TAGLN (transgelin)
- TESC (tescalcin)
- TFF1 (trefoil factor 1)
- TFF3 (trefoil factor 3)
- TM9SF3 (transmembrane 9 superfamily member 3)
- TMEM176B (transmembrane protein 176B)
- VCAN (versican)
